GSE149468 Fasting-12Hrs Mm Liver
Homo sapiens, Enrichr library Diabetes Perturbations GEO 2022

Study: GSE149468
Set type: genes differentially expressed in disease samples or models against controls
Resource: https://appyters.maayanlab.cloud/#/Gene_Expression_T2D_Signatures

Up-regulated or higher (162):
KCNK4, SULT2B1, MUC13, MISP, MEP1B, DCAF12L1, SLC60A1, LCT, OLFM3, COL28A1, CCDC88C, ZBED6, IL12RB2, SUCLG1, ZFP37, ALPI, WDFY2, CLVS1, NUBPL, DMBT1, MUC6, POU3F3, CNR2, SHCBP1, DNAH11,
INSL6, ALDH3B2, NMNAT2, RBP2, NCAPG, CHL1, HAPLN1, SLC6A19, GEN1, NIPAL1, EPM2A, EXO1, LDB2, PRAP1, ADGRG4, PDE1C, BMP6, NWD2, AGBL2, PRSS2, WIF1, MFAP5, MRGPRE, NSG2, OOEP,
TMLHE, PLN, ATP6V0D2, GPR156, PCDH17, IL33R, SLC26A4, PRF1, OTOA, DYTN, CPA1, ASTN1, BATF, GLRA3, RHOH, CYTIP, SYNDIG1L, RGR, F2RL2, CXCL13, MAP3K13, VIL1, LRRC4C, MOAP1, AQP4,
IFT56, LYPD8, KRT20, USH1G, LRRC8B, ATXN1, GUCA2B, CLPS, SULT6B1, LRP11, CCDC122, CHRNB4, IL17F, SOX8, B3GNT5, POU4F1, VCPKMT, ID4, TMEM95, MS4A4A, TLR4, KISS1, RGSL1, CDC6, CIMIP2A,
NTRK2, GPR161, CLSTN2, CD2, CAPSL, SNCAIP, RAB40B, CCDC89, SPATS1, SLC6A4, HOXC9, ZFYVE28, TRHDE, GRIN1, SCN3B, POU3F4, LEFTY1, TMEM253, TCF24, SLC52A3, SCRN1, HSD17B14, PAX9, CHMP6, BMPER,
GRHL2, IGFBP1, DPP6, CD300LB, POU5F2, IDI2, CACNA2D4, TMEM130, CABP4, CERKL, PITX3, KCNMA1, ADAMTSL3, KIF15, CD180, CREB3L4, TPTE, B3GNT7, PLA2G4E, HS3ST1, KIF26A, MCM5, DBNDD1, SLC24A4, CEP85L,
GRIP1, LIPG, ACTG1, SPCS1, RAD18, PSTPIP2, CCND1, FUT7, SUN3, FPR1, EIF4E1B, PKDREJ

Down-regulated or lower (214):
RPTN, DES, PDLIM3, CKMT2, CELSR3, PNCK, GNG7, SMTNL1, PENK, PRR22, NRG3, KLHL41, TCF15, ROBO3, RGS4, TTN, SGCG, SGCA, ATP1A2, CAPN11, UCP1, MYO18B, RYR3, CISH, POPDC1,
NIPAL4, GP1BB, KCNJ11, PVALB, NOX1, POU1F1, SCN4B, SMPX, PRR15, HOXC4, BARX2, DCX, MYLK4, CAND2, LRRC30, ART1, ESPN, MYH4, CCDC180, TUB, SH3BGR, NDRG4, SHISA2, TNNT3, SFRP5,
MYOZ1, OBSCN, TPM2, MEI4, MPZ, CDH15, SCN4A, TRDN, CAMK2A, SDCBP2, ACTA1, CAPN12, OXT, HIPK4, IGFLR1, RFX2, CTXN3, CACNG6, NRAP, MYOT, CACNA1S, LMOD3, TMEM233, VGLL2, NOS1,
IRX3, MYH2, SLN, MYL2, PYGM, SIX1, KRT13, TWIST1, UGT1A8, MYC, GADD45G, AK1, YIPF7, KCNT1, CKM, RBM24, GNAO1, MSTN, TRAIP, PADI4, NANP, SAP25, ENO3, FOXQ1, STX19,
FOXP3, IGLON5, TMEM163, MYBPC2, ARMC2, ACTN2, SIM2, ANKRD23, MYBPC1, GRIA3, PLCD4, SRL, TNNC2, KRT4, HRC, PIWIL4, PCNX2, MYF6, HSPB7, CCNB1, FGF6, TBX15, TPPP3, TNFRSF13B, COX6A2,
ACTN3, MYOM1, MYOZ2, A4GALT, TXK, TNNT1, JSRP1, TGM3, TNNI1, LENEP, ITGB1BP2, CNN1, LRRC2, MYLK2, USP13, SYPL2, MB, COX6B2, AMHR2, MYH8, CHST3, SLCO5A1, LGI1, PHLDA1, LRRC4B,
SBK2, TMEM182, CAV3, RPL3L, CORO6, SOCS2, FBXL13, TNNI2, FMR1NB, MYH1, RSPO1, NPM2, IP6K3, FLNC, LMOD2, RGS7, EN2, ACTC1, ESRP1, TRIM72, ASB11, MS4A14, SLC25A4, KRT15, TMOD1,
MYL3, P2RX5, DHRS7C, CASQ1, MYL1, TCAP, RBFOX3, POPDC2, WSCD2, PGAM2, SLC13A5, CNIH2, CACNB1, JPH2, MYH7, SP6, MLF1, ATP2A1, XIRP2, LDB3, TXLNB, UGT1A10, MYOM2, APOBEC2, CEP126,
UGT2A2, EDA2R, CACNG1, TMEM255A, CNTN1, TRIM54, PPP1R1A, RYR1, ADIG, CMYA5, EEF1A2, SLC4A9, FOXS1, PPP1R3A
